novobiocin-4392
Homo sapiens, Harmonizome dataset CMAP Signatures of Differentially Expressed Genes for Small Molecules

Set type: small molecule perturbation
Association: gene-small molecule associations by differential expression of gene following small molecule perturbation
Measurement: gene expression by microarray

Increased expression (98):
- ACACB (acetyl-CoA carboxylase beta)
- AGAP2 (ArfGAP with GTPase domain, ankyrin repeat and PH domain 2)
- ANGPT4 (angiopoietin 4)
- APBA1 (amyloid beta precursor protein binding family A member 1)
- ATP10B (ATPase phospholipid transporting 10B (putative))
- ATP1A3 (ATPase Na+/K+ transporting subunit alpha 3)
- ATP8A1 (ATPase phospholipid transporting 8A1)
- BAHD1 (bromo adjacent homology domain containing 1)
- C6 (complement C6)
- CADM4 (cell adhesion molecule 4)
- CC2D1A (coiled-coil and C2 domain containing 1A)
- CEP135 (centrosomal protein 135)
- CEP41 (centrosomal protein 41)
- CHRNA2 (cholinergic receptor nicotinic alpha 2 subunit)
- CLTC (clathrin heavy chain)
- COL6A3 (collagen type VI alpha 3 chain)
- COX6A2 (cytochrome c oxidase subunit 6A2)
- CPLX2 (complexin 2)
- CSF1 (colony stimulating factor 1)
- CST4 (cystatin S)
- CTNS (cystinosin, lysosomal cystine transporter)
- DBH (dopamine beta-hydroxylase)
- DEPDC5 (DEP domain containing 5, GATOR1 subcomplex subunit)
- DNPH1 (2'-deoxynucleoside 5'-phosphate N-hydrolase 1)
- EFR3B (EFR3 homolog B)
- ERO1B (endoplasmic reticulum oxidoreductase 1 beta)
- EXOSC1 (exosome component 1)
- EXPH5 (exophilin 5)
- F13A1 (coagulation factor XIII A chain)
- FAIM2 (Fas apoptotic inhibitory molecule 2)
- FRMD1 (FERM domain containing 1)
- GABRD (gamma-aminobutyric acid type A receptor subunit delta)
- GJC2 (gap junction protein gamma 2)
- GPER1 (G protein-coupled estrogen receptor 1)
- GPRIN2 (G protein regulated inducer of neurite outgrowth 2)
- GRIP2 (glutamate receptor interacting protein 2)
- GSAP (gamma-secretase activating protein)
- GYG2 (glycogenin 2)
- HDAC6 (histone deacetylase 6)
- HEXIM1 (HEXIM P-TEFb complex subunit 1)
- HEY2 (hes related family bHLH transcription factor with YRPW motif 2)
- HRH1 (histamine receptor H1)
- IFNA14 (interferon alpha 14)
- IQCK (IQ motif containing K)
- IRF4 (interferon regulatory factor 4)
- ITGAM (integrin subunit alpha M)
- KCNAB1 (potassium voltage-gated channel subfamily A regulatory beta subunit 1)
- KCNC3 (potassium voltage-gated channel subfamily C member 3)
- KIF25 (kinesin family member 25)
- LAMP1 (lysosome associated membrane protein 1)
- LIMK1 (LIM domain kinase 1)
- LOC390998
- LSP1 (lymphocyte specific protein 1)
- MAP4K2 (mitogen-activated protein kinase kinase kinase kinase 2)
- MAPRE3 (microtubule associated protein RP/EB family member 3)
- MROH7 (maestro heat like repeat family member 7)
- MS4A1 (membrane spanning 4-domains A1)
- MT3 (metallothionein 3)
- MYO15A (myosin XVA)
- NAALAD2 (N-acetylated alpha-linked acidic dipeptidase 2)
- NDUFA2 (NADH:ubiquinone oxidoreductase subunit A2)
- NFATC4 (nuclear factor of activated T cells 4)
- NUP188 (nucleoporin 188)
- OTULINL (OTU deubiquitinase with linear linkage specificity like)
- PARP3 (poly(ADP-ribose) polymerase family member 3)
- PDZK1IP1 (PDZK1 interacting protein 1)
- PEG10 (paternally expressed 10)
- PRDX2 (peroxiredoxin 2)
- PSAT1 (phosphoserine aminotransferase 1)
- RARA (retinoic acid receptor alpha)
- RELB (RELB proto-oncogene, NF-kB subunit)
- RGS10 (regulator of G protein signaling 10)
- RGS4 (regulator of G protein signaling 4)
- RIMS1 (regulating synaptic membrane exocytosis 1)
- RNF5 (ring finger protein 5)
- SATB1 (SATB homeobox 1)
- SETBP1 (SET binding protein 1)
- SIRT4 (sirtuin 4)
- SLC15A1 (solute carrier family 15 member 1)
- SLC19A1 (solute carrier family 19 member 1)
- SLC48A1 (solute carrier family 48 member 1)
- SLC66A1 (solute carrier family 66 member 1)
- SLC7A8 (solute carrier family 7 member 8)
- SNCA (synuclein alpha)
- SOCS3 (suppressor of cytokine signaling 3)
- SRSF7 (serine and arginine rich splicing factor 7)
- SVEP1 (sushi, von Willebrand factor type A, EGF and pentraxin domain containing 1)
- SYNDIG1 (synapse differentiation inducing 1)
- TCF12 (transcription factor 12)
- TECPR2 (tectonin beta-propeller repeat containing 2)
- TEX13B (testis expressed 13B)
- TRIP11 (thyroid hormone receptor interactor 11)
- TRMT44 (tRNA methyltransferase 44 homolog)
- TTC39A (tetratricopeptide repeat domain 39A)
- TUBB7P (tubulin beta 7 pseudogene)
- URB1 (URB1 ribosome biogenesis factor)
- ZFP64 (ZFP64 zinc finger protein)
- ZNF235 (zinc finger protein 235)

Decreased expression (99):
WDR91 ABCA7 IFI27 RAB3D EMSY GPC3 ZNF816 RUSC2 IFT54 ZBTB44 SPACA9 LYPLA2P1 MXD3 POM121 METTL16 LY6G6C SLC12A6 CNTNAP1 ZNF76 OVGP1 YJU2 HIRA TRPV6 RAB30 NXPH4
TPSG1 PIK3IP1 ARID3B IFIT1 HYI BTF3P11 HYAL3 FGL1 PLCB3 LMNB1 MICOS10P1 CCDC121 FILIP1L LRRC37A2 ASPHD1 HOXC8 ALOX15 TSNAXIP1 GPR157 CTSF TRAIP TSC22D4 SLC9A5 YY2 ETAA1
FKBP5 RFXAP RNF126P1 RPAP1 KPNA5 OSMR HOXC5 TBL1Y IRF9 SIX1 INO80D VEZT RIGI ZBTB48 NT5DC3 VIM SPINK1 NEUROD1 WLS GTF2F2 NEK11 WDR33 ODAD2 CCZ1B ADAP2
TMEM209 H1-3 PDE12 ENTPD5 HTR1E PDE6C MYO1F KCTD20 TCEAL2 BST2 RNF122 C1orf54 MX2 ZNF324 ROBO3 CCP110 RNF121 TAF13 SLC22A14 H2BC17 SREK1IP1 C10orf95 RAB11FIP5 KCNN1
